Organism: Homo sapiens
Source: Harmonizome dataset Carcinogenome Chemical Perturbation Carcinogenicity Signatures
Set type: small molecule perturbation
Association: gene-small molecule perturbation associations by differential expression of gene following small molecule perturbation
Measurement: gene expression by L1000 assay

Increased expression (18):
CHMP6, RRS1, MAP7, TIMM22, IKBKE, PPARG, STK10, STIMATE, CIAO3, ADRB2, ZNF589, CXCL2, MLLT11, CYCS, PFKL, CHN1, TSSC4, GPATCH8

Decreased expression (16):
- LDHD (lactate dehydrogenase D)
- PCNA (proliferating cell nuclear antigen)
- CD320 (CD320 molecule)
- PCCB (propionyl-CoA carboxylase subunit beta)
- IDH1 (isocitrate dehydrogenase (NADP(+)) 1)
- CDKN1B (cyclin dependent kinase inhibitor 1B)
- ZDHHC6 (zDHHC palmitoyltransferase 6)
- CCNB2 (cyclin B2)
- FGFR4 (fibroblast growth factor receptor 4)
- ZMIZ1 (zinc finger MIZ-type containing 1)
- RAI14 (retinoic acid induced 14)
- CNDP2 (carnosine dipeptidase 2)
- RPS4Y1 (ribosomal protein S4 Y-linked 1)
- IARS2 (isoleucyl-tRNA synthetase 2, mitochondrial)
- GNAS (GNAS complex locus)
- OXA1L (OXA1L mitochondrial inner membrane insertase)

Gene list: CRCGN014_HEPG2_3H:O21
chlorendic acid 39.8 um perturbation at 3 h in HEPG2 (Carcinogenome)
